# CPC006 LOVO 6H-wortmannin-10.0

Organism: Homo sapiens
Source: Enrichr library LINCS L1000 Chem Pert
Set type: genes differentially expressed after treatment with a drug or compound
Resource: https://clue.io/

Up-regulated or higher (100):
CRADD COPS8 AK2 AKR1C2 JUN GM2A ANKRD12 CREM BLK DTNA PRKAG2 NPHP4 C11orf71 SMC1A CACNG4 LILRB3 CASKIN2 POU5F1P4 DUSP22 IFNGR1 SMIM8 AP3S2 CALM3 DNTTIP2 B9D2
CLN3 PPARG EBP TAOK2 RECK ACTB IRS4 ARF6 HAVCR1 ANGPT2 ATF4 PDHX IL17RC NR1I2 RAC2 CENPE PKP3 PRCP EBNA1BP2 GAR1 ITGBL1 LDB1 TAX1BP1 AAK1 EHD3
CAPN10 CLDN7 NUCB2 DNMT3L CBLL1 CD81 SOS2 ADCY3 CENPQ MFNG FAM13B ERG CAPRIN1 PTK2B ADD3 ADH5 POLD4 AOX1 CSNK1G3 CHST10 CETN1 CCL25 MYG1 CST6 GTPBP1
APOA1 CCDC85B STX1A PTPN21 BBX TM4SF1 NAV2 FAM53C CA14 NPRL3 HSD17B11 LSM14A CALM1 EP300 MARS1 CTF1 CACNG5 FDFT1 CHRNG C2CD5 H3-3B NPAS1 BRD3OS IL13RA1 LMO4

Down-regulated or lower (87):
- TICAM1 (TIR domain containing adaptor molecule 1)
- DFFB (DNA fragmentation factor subunit beta)
- CDC40 (cell division cycle 40)
- HCN2 (hyperpolarization activated cyclic nucleotide gated potassium and sodium channel 2)
- GFRA3 (GDNF family receptor alpha 3)
- ZNF862 (zinc finger protein 862)
- ITCH (itchy E3 ubiquitin protein ligase)
- IL15 (interleukin 15)
- ZSCAN16 (zinc finger and SCAN domain containing 16)
- ZYX (zyxin)
- GBP1 (guanylate binding protein 1)
- CLSTN1 (calsyntenin 1)
- EED (embryonic ectoderm development)
- PLXNA1 (plexin A1)
- ANXA2 (annexin A2)
- AJAP1 (adherens junctions associated protein 1)
- COX5A (cytochrome c oxidase subunit 5A)
- HNRNPL (heterogeneous nuclear ribonucleoprotein L)
- AGGF1 (angiogenic factor with G-patch and FHA domains 1)
- ASS1 (argininosuccinate synthase 1)
- MRPL19 (mitochondrial ribosomal protein L19)
- AKAP13 (A-kinase anchoring protein 13)
- ZSCAN2 (zinc finger and SCAN domain containing 2)
- KNOP1 (lysine rich nucleolar protein 1)
- PREPL (prolyl endopeptidase like)
- SLC27A3 (solute carrier family 27 member 3)
- ADAM3A (ADAM metallopeptidase domain 3A (pseudogene))
- FAM120A (family with sequence similarity 120 member A)
- COBLL1 (cordon-bleu WH2 repeat protein like 1)
- FPGS (folylpolyglutamate synthase)
- BID (BH3 interacting domain death agonist)
- DPY19L2P2 (DPY19L2 pseudogene 2)
- HNRNPH2 (heterogeneous nuclear ribonucleoprotein H2)
- UBR7 (ubiquitin protein ligase E3 component n-recognin 7)
- FKBP4 (FKBP prolyl isomerase 4)
- URI1 (URI1 prefoldin like chaperone)
- LEF1 (lymphoid enhancer binding factor 1)
- CPSF7 (cleavage and polyadenylation specific factor 7)
- CFLAR (CASP8 and FADD like apoptosis regulator)
- TARBP1 (tRNA guanosine 2 -O-methyltransferase TARBP1)
- COG7 (component of oligomeric golgi complex 7)
- GYG2 (glycogenin 2)
- MAPKAPK5 (MAPK activated protein kinase 5)
- NRTN (neurturin)
- KCND3 (potassium voltage-gated channel subfamily D member 3)
- DNPH1 (2'-deoxynucleoside 5'-phosphate N-hydrolase 1)
- PPP2R5D (protein phosphatase 2 regulatory subunit B'delta)
- MDN1 (midasin AAA ATPase 1)
- ECEL1 (endothelin converting enzyme like 1)
- TLE6 (TLE family member 6, subcortical maternal complex member)
- DUSP1 (dual specificity phosphatase 1)
- ZZEF1 (zinc finger ZZ-type and EF-hand domain containing 1)
- ATP2B3 (ATPase plasma membrane Ca2+ transporting 3)
- HADHA (hydroxyacyl-CoA dehydrogenase trifunctional multienzyme complex subunit alpha)
- PRKACA (protein kinase cAMP-activated catalytic subunit alpha)
- EIF4A1 (eukaryotic translation initiation factor 4A1)
- CLCA2 (chloride channel accessory 2)
- RFPL2 (ret finger protein like 2)
- LINC01565 (long independently transcribed non-coding RNA 1565)
- ZSCAN18 (zinc finger and SCAN domain containing 18)
- ARTN (artemin)
- CNNM3 (cyclin and CBS domain divalent metal cation transport mediator 3)
- DNASE1L1 (deoxyribonuclease 1 like 1)
- DIPK2B (divergent protein kinase domain 2B)
- DRAM1 (DNA damage regulated autophagy modulator 1)
- ATP2C1 (ATPase secretory pathway Ca2+ transporting 1)
- BZW1 (basic leucine zipper and W2 domains 1)
- CENPN (centromere protein N)
- ZNF586 (zinc finger protein 586)
- PRB1 (proline rich protein BstNI subfamily 1)
- CORO1A (coronin 1A)
- HMGCR (3-hydroxy-3-methylglutaryl-CoA reductase)
- RAB11FIP2 (RAB11 family interacting protein 2)
- ZSCAN12 (zinc finger and SCAN domain containing 12)
- ATP2C2 (ATPase secretory pathway Ca2+ transporting 2)
- DDX31 (DEAD-box helicase 31)
- CDK10 (cyclin dependent kinase 10)
- KERA (keratocan)
- NTRK2 (neurotrophic receptor tyrosine kinase 2)
- ALG6 (ALG6 alpha-1,3-glucosyltransferase)
- MYO1F (myosin IF)
- GDI2 (GDP dissociation inhibitor 2)
- PLPBP (pyridoxal phosphate binding protein)
- GOSR2 (golgi SNAP receptor complex member 2)
- CHMP6 (charged multivesicular body protein 6)
- ZNF83 (zinc finger protein 83)
- DOK4 (docking protein 4)
